Organism: Homo sapiens
Source: Enrichr library LINCS L1000 Chem Pert
Set type: genes differentially expressed after treatment with a drug or compound
Resource: https://clue.io/

Up-regulated or higher (33):
CRYZ, C2orf72, CLTB, GOLGA1, ZXDB, ESR1, NRL, KANSL1L, KCNK1, EI24, ZXDC, BHLHE40, EIF4E, FERMT2, ASIC2, ADH5, GLI2, INTS3, USP14, ARHGEF10, GABRR2, CALM1, NOC2L, PTK2B, PNP,
HEMK1, AMDHD2, SMC1A, PROS1, PPIL2, FDFT1, RPAP1, ADA

Down-regulated or lower (15):
ANKRA2, CAPN9, GNB1L, HAVCR1, HMOX1, ITGA2B, KCNMA1, NR0B1, NR0B2, NRTN, NUBP2, SLC35F2, TFDP1, TRIB3, ZNF329

Gene set: CPC013 MCF7 24H-bas 09104376-10.0
